Organism: Rattus norvegicus
Source: Enrichr library DrugMatrix
Set type: genes differentially expressed in rat or human cells and tissues after a compound
Resource: https://ntp.niehs.nih.gov/drugmatrix/

Up-regulated or higher (287):
Abcb6, Abcc2, Abcc3, Abcc4, Acadm, Acox1, Acox2, Acsl4, Acsm2, Adora3, Afg3l2, Ahcy, Ak4, Akr1c14, Akr1d1, Akr7a3, Alas1, Aox1, Ap2m1, Apcs, Apoa1, Apoa2, Apoe, Atf3, Atp5mc1,
Atp5pb, Atp5po, Atp6ap2, Atp6v1c1, Bag3, Bcap31, Bnip3l, Bri3, Btf3, Bud31, Bzw1, C13h1orf115, C17h6orf62-ps1, C1qbp, C9, Canx, Cavin3, Cd14, Cdc42, Cept1, Ces1c, Ces1e, Ciapin1, Clk4, Clu,
Cmc1, Cnppd1, Cops6, Cox19, Cpt1a, Cpt2, Creg1, Csde1, Ctsl, Cul3, Cyb5a, Cyp1a2, Cyp2c11, Cyp2c22, Cyp2c6, Cyp2e1, Cyp3a23-3a1, Decr1, Diaph1, Dnajb9, Dpys, Dynll1, Eef2, Eif2s1, Eif2s2,
Eif3g, Eif3h, Eif4ebp1, Eif5, Emc2, Emc3, Enpp2, Ephx1, Erlin1, Exosc5, F5, Fam162a, Fam98a, Fcf1, Fmo5, Gadd45a, Gars1, Gbe1, Gclc, Gclm, Gjb1, Glod5, Glyatl2, Gpat4, Gsr,
Gsta2, Gstm1, Gsta3, Gstp1, Gstt3, Hadh, Herpud1, Hmgcr, Hmox1, Hsd17b2, Hsd17b6, Hspa8, Hspe1, Htra1, Immt, Insig2, Ipo4, Ipo7, Irak1, Itih3, Ivns1abp, Jade1, Jagn1, Kansl2, Klf9, Klkb1,
Larp4b, Lars1, Lgals8, LOC679725, Lrpprc, Lurap1l, Lypla2, Marchf6, Mat1a, Mbl1, Mccc1, Mgst1, Mmp2, Mogs, Mpc1, Mrpl16, Mrpl17, Mrpl28, Mrpl30, Mrps33, Mtarc2, Mtrf1l, Ndufb11, Ndufb5, Nlgn2,
Nme1, Nob1, Nploc4, Npm1, Nqo1, Nr0b2, Nsa2, Nsun2, Nufip1, Nupr1, Osbpl9, Osgin1, Pbld1, Pcbp1, Pdlim1, Pgam1, Pgrmc1, Phb2, Plpbp, Pnpla2, Pole4, Popdc2, Ppp1cb, Ppp1cc, Ppp2r1b,
Ppp4r3a, Prdx1, Prdx2, Prph, Prps1, Psat1, Psma1, Psma4, Psma5, Psmb3, Psmb7, Psmc1, Psmc2, Psmc4, Psmc5, Psmd2, Psmd3, Psmd4, Psmd5, Psmd6, Psme1, Psme4, Ptpn21, Pum3, Rab5if,
Rack1, Ran, Rbis, Rdh16, Reep6, Retsat, Rexo2, RGD1561181, RGD1563521, RGD1564906, Rheb, Rnf139, Rnf7, Rpl10a, Rpl12, Rpl21, Rpl23, Rpl6, Rps11, Rps15, Rps19, Rps20, Rps3a, Rps6kb1, Rps7-ps20,
Rps8, Rraga, Sars1, Scp2, Selenbp1, Slc22a1, Slc25a33, Slc26a8, Slc37a4, Slc38a2, Slc3a2, Slc40a1, Smim14, Smim7, Sod1, Spcs3, Spp2, Srm, Srsf5, Srxn1, Ssna1, Stbd1, Stip1, Stmp1, Stradb,
SULT1C1, Sult1e1, Tars1, Tbce, Tcp1, Tfam, Tfrc, Timcc, Timm13, Timm23, Timm8a1, Tmed9, Tmem205, Tmem50a, Tmt1a, Tomm22, Tpp1, Trappc13, Tsku, Tubb4b, Txn1, Ube2v2, Ubl3, Ugdh, Ugp2,
UGT1A6, Unc50, Uqcrc2, Usp14, Usp5, Vdac2, Vps29, Wdr12, Xylb, Ywhah, Zfand6

Down-regulated or lower (313):
Aadac, Aadat, Abcb11, Abcc6, Abi1, Acad8, Acadl, Acadvl, Acly, Acp2, Acsl1, Acsl3, Acss2, Acta2, Adh1c, Agxt2, Akr1a1, Alb, Alcam, Aldh3a2, Amacr, Amfr, Ang, Ankrd13c, Ankrd46,
Apoa5, Apoc1, Arhgef19, As3mt, Asgr1, Asgr2, Asic3, Atp5f1c, Atp5mc2, Atraid, Avpr1a, Azgp1, Baat, Bach1, Bckdhb, Bmal1, Bsg, C1qa, C1qb, C1s, C3, C4bpa, C4bpb, Ca3, Carhsp1,
Ccl6, Cd302, Cd74, Cdc50a, Cdh1, Cdk1, Cdo1, Cebpa, Cela1, CES5, Cfi, Cfl1, Clpx, Col18a1, Comt, Copz1, Cox7b, Cp, Cpb2, Cpn1, Crat, Crot, Csrp1, Cth, Cxcl12,
Cyp2a2, Cyp2f4, Cyp51, Cyp7a1, Ddc, Depp1, Dgat2, Dio1, Dlc1, Dnase1l3, Dus1l, Ebp, Echs1, Enpp3, Ephx2, Etfb, F10, Fabp1, Fabp7, Fads1, Fads2, Fasn, Fbxo9, Fcna, Fdft1,
Fgb, Fmo1, Ftcd, Fth1, Furin, G0s2, G6pc1, Gabarap, Gamt, Gc, Gckr, Ghdc, Gjd2, Gk, Gldc, Glul, Gmfg, Gnmt, Gpha2, Grhpr, Gucy1b2, Gusb, H1f0, Hacd2, Hacl1,
Hal, Hand1, Hao2, Hebp1, Helz2, Hmga2, Hmgcs1, Hnrnpk, Hp, Hrg, Hsd17b10, HSD3B, Hspa5, Icam1, Id2, Idi1, Isca2, Itih4, Itm2c, Kank1, Kat2b, Katnbl1, Kcna2, Kdelr2, Khk,
Pnp, Kmt2b, Lage3, Lamp1, Lcat, Ldha, Ldhal1, Lhpp, Lipc, LOC120101643, LOC302085, LOC498277, Lrp1, Lrpap1, Ltap1, Luc7l2, Lypla1, Lyve1, Macrod1, Mag, Mgat4b, Mif, Mrps5, Msmo1, Msrb1,
Mtarc1, Mvd, Mvk, Myh9, Napa, Ndufb8, Ndufv2, Nfe2l2, Nfib, Nme2, Nnt, Notch2, Npc2, Nr1h3, Nr1h4, Nrep, Nsdhl, Nt5e, Oaf, Orm1, Os9, Otc, P4hb, Pabir1, Pah,
Pck1, Pdia3, Pdk1, Pemt, Pgap6, Pgrmc2, Phlda3, Pigr, Pklr, Plaat3, Pmvk, Pnrc1, Pon1, Ppp1r3c, Prelid1, Prkd3, Prodh2, Prpsap2, Psmb9, Psmg1, Pts, Pttg1ip, Pxmp2, Qprt, Rab29,
Rab38, Rai14, Rarres2, Rbp1, Rcbtb2, Rdh11, RGD1565157, Rida, Rnase4, Rnf8, Rpl10, Rpl29, Rpl32, Rpl39, Rps10, Rps17, Rps6, Rrp7a, RT1-Da, Sc5d, Sdf2l1, Selenof, Selenoh, Selenop, Sephs2,
Serf2, Serpina3c, Serpina3m, Serpina3n, Serpind1, Serping1, Serpini2, Sert1, Shmt2, Sigmar1, Slc10a1, Slc19a2, Slc22a18, Slc22a7, Slc25a25, Slc25a30, Slc6a13, Slco2b1, Slpi, Smpd1, Sparc, Srd5a1, Ssr3, Stac3, Stap2,
Stard10, Stmn1, Sub1, Suclg1, Sult1a1, Sult2a1, Sumo3, Swi5, Tagln2, Tgm2, Tgoln2, Timm10, Tln2, Tm4sf4, Tmbim6, Tmem176a, Tmem183a, Tmem254, Tmem53, Tmem97, Tprg1l, Tpt1, Tram1, Tsc22d1, Tst,
Tyrobp, Upb1, Urah, Usp3, Vkorc1, Vmp1, Vps51, Vtn, Wbp1l, Wbp2, Wsb2, Zfp36l1, Znrf1

Gene set: Phenacetin-619 mg/kg in Corn Oil-Rat-Liver-1d
